# Epirubicin (hydrochloride)_J82

Organism: Homo sapiens
Source: Harmonizome dataset Tahoe Therapeutics Tahoe 100M Perturbation Atlas
Set type: drug perturbation
Association: gene-drug perturbation associations by differential expression of gene following drug perturbation
Measurement: gene expression by RNA-seq

Epirubicin (hydrochloride) perturbation in J82 cell line (Tahoe Therapeutics)

Increased expression (100):
- AKAP12 (A-kinase anchoring protein 12)
- DCBLD2 (discoidin, CUB and LCCL domain containing 2)
- NALF1 (NALCN channel auxiliary factor 1)
- POLR2A (RNA polymerase II subunit A)
- MKI67 (marker of proliferation Ki-67)
- RPS6 (ribosomal protein S6)
- ASPH (aspartate beta-hydroxylase)
- HSP90AB1 (heat shock protein 90 alpha family class B member 1)
- FLNA (filamin A)
- CCNL1 (cyclin L1)
- ETS1 (ETS proto-oncogene 1, transcription factor)
- CENPF (centromere protein F)
- SIPA1L3 (signal induced proliferation associated 1 like 3)
- AXL (AXL receptor tyrosine kinase)
- PPP1R15A (protein phosphatase 1 regulatory subunit 15A)
- IL6ST (interleukin 6 cytokine family signal transducer)
- MYH9 (myosin heavy chain 9)
- SAMD4A (sterile alpha motif domain containing 4A)
- TLN1 (talin 1)
- DIAPH3 (diaphanous related formin 3)
- RPS2 (ribosomal protein S2)
- STARD13 (StAR related lipid transfer domain containing 13)
- UACA (uveal autoantigen with coiled-coil domains and ankyrin repeats)
- PNN (pinin, desmosome associated protein)
- TPM3 (tropomyosin 3)
- TPX2 (TPX2 microtubule nucleation factor)
- PLOD2 (procollagen-lysine,2-oxoglutarate 5-dioxygenase 2)
- PRELID2 (PRELI domain containing 2)
- MAML2 (mastermind like transcriptional coactivator 2)
- SRRM2 (serine/arginine repetitive matrix 2)
- PCLO (piccolo presynaptic cytomatrix protein)
- EIF4G1 (eukaryotic translation initiation factor 4 gamma 1)
- DST (dystonin)
- MSN (moesin)
- WNK1 (WNK lysine deficient protein kinase 1)
- MACF1 (microtubule actin crosslinking factor 1)
- NAV2 (neuron navigator 2)
- FRMD4A (FERM domain containing 4A)
- CKAP5 (cytoskeleton associated protein 5)
- STC2 (stanniocalcin 2)
- PTPN1 (protein tyrosine phosphatase non-receptor type 1)
- PHACTR1 (phosphatase and actin regulator 1)
- IQCJ-SCHIP1 (IQCJ-SCHIP1 readthrough)
- FNDC3B (fibronectin type III domain containing 3B)
- GLS2 (glutaminase 2)
- SRRM1 (serine and arginine repetitive matrix 1)
- RUNX1 (RUNX family transcription factor 1)
- CD44 (CD44 molecule (IN blood group))
- GOLGB1 (golgin B1)
- VPS53 (VPS53 subunit of GARP complex)
- TOP2A (DNA topoisomerase II alpha)
- TUBA1B (tubulin alpha 1b)
- CENPP (centromere protein P)
- NFE2L1 (NFE2 like bZIP transcription factor 1)
- IMMP2L (inner mitochondrial membrane peptidase subunit 2)
- FNIP1 (folliculin interacting protein 1)
- UBE2C (ubiquitin conjugating enzyme E2 C)
- PEA15 (proliferation and apoptosis adaptor protein 15)
- HIVEP3 (HIVEP zinc finger 3)
- HMGN2 (high mobility group nucleosomal binding domain 2)
- TUBA1C (tubulin alpha 1c)
- TNIP1 (TNFAIP3 interacting protein 1)
- COL5A1 (collagen type V alpha 1 chain)
- VMP1 (vacuole membrane protein 1)
- RPL4 (ribosomal protein L4)
- DOCK5 (dedicator of cytokinesis 5)
- EEF1A1 (eukaryotic translation elongation factor 1 alpha 1)
- NEDD4L (NEDD4 like E3 ubiquitin protein ligase)
- CDK19 (cyclin dependent kinase 19)
- HIVEP2 (HIVEP zinc finger 2)
- TEAD1 (TEA domain transcription factor 1)
- PCBP2 (poly(rC) binding protein 2)
- RAD51B (RAD51 paralog B)
- DYNC1H1 (dynein cytoplasmic 1 heavy chain 1)
- SMAD3 (SMAD family member 3)
- STAT1 (signal transducer and activator of transcription 1)
- BNIP3 (BCL2 interacting protein 3)
- VCL (vinculin)
- RPL21 (ribosomal protein L21)
- RPS12 (ribosomal protein S12)
- EXOC4 (exocyst complex component 4)
- TM9SF4 (transmembrane 9 superfamily member 4)
- THSD4 (thrombospondin type 1 domain containing 4)
- ABI3BP (ABI family member 3 binding protein)
- NCOR2 (nuclear receptor corepressor 2)
- PGAM4 (phosphoglycerate mutase family member 4)
- SMC4 (structural maintenance of chromosomes 4)
- YWHAG (tyrosine 3-monooxygenase/tryptophan 5-monooxygenase activation protein gamma)
- H1-4 (H1.4 linker histone, cluster member)
- EGFR (epidermal growth factor receptor)
- FER (FER tyrosine kinase)
- TNFAIP3 (TNF alpha induced protein 3)
- FGFR1 (fibroblast growth factor receptor 1)
- PODXL (podocalyxin like)
- EIF4G2 (eukaryotic translation initiation factor 4 gamma 2)
- CCDC14 (coiled-coil domain containing 14)
- EEF2 (eukaryotic translation elongation factor 2)
- HDAC9 (histone deacetylase 9)
- FTH1 (ferritin heavy chain 1)
- SLIT2 (slit guidance ligand 2)

Decreased expression (100):
- SERPINE1 (serpin family E member 1)
- HSPA5 (heat shock protein family A (Hsp70) member 5)
- FTL (ferritin light chain)
- UGCG (UDP-glucose ceramide glucosyltransferase)
- GAPDH (glyceraldehyde-3-phosphate dehydrogenase)
- HSP90B1 (heat shock protein 90 beta family member 1)
- DEK (DEK proto-oncogene)
- NDRG1 (N-myc downstream regulated 1)
- LDHA (lactate dehydrogenase A)
- F3 (coagulation factor III, tissue factor)
- IGFBP3 (insulin like growth factor binding protein 3)
- MT1X (metallothionein 1X)
- PGK1 (phosphoglycerate kinase 1)
- TRIO (trio Rho guanine nucleotide exchange factor)
- MARCKS (myristoylated alanine rich protein kinase C substrate)
- HLA-B (major histocompatibility complex, class I, B)
- ADM (adrenomedullin)
- ANXA2 (annexin A2)
- ERO1A (endoplasmic reticulum oxidoreductase 1 alpha)
- LMAN1 (lectin, mannose binding 1)
- TXNRD1 (thioredoxin reductase 1)
- RPL35A (ribosomal protein L35a)
- RAD21 (RAD21 cohesin complex component)
- ENO1 (enolase 1)
- TPT1 (tumor protein, translationally-controlled 1)
- SOD2 (superoxide dismutase 2)
- LOC112694756 (uncharaterized LOC112694756)
- SPAG9 (sperm associated antigen 9)
- CANX (calnexin)
- PDIA3 (protein disulfide isomerase family A member 3)
- STK4 (serine/threonine kinase 4)
- KPNB1 (karyopherin subunit beta 1)
- RLF (RLF zinc finger)
- TSC22D2 (TSC22 domain family member 2)
- ITGB1 (integrin subunit beta 1)
- ANKRD10 (ankyrin repeat domain 10)
- TPD52 (tumor protein D52)
- S100A10 (S100 calcium binding protein A10)
- SCD (stearoyl-CoA desaturase)
- MARCHF6 (membrane associated ring-CH-type finger 6)
- POTEF (POTE ankyrin domain family member F)
- DLG1 (discs large MAGUK scaffold protein 1)
- UBC (ubiquitin C)
- SLC25A36 (solute carrier family 25 member 36)
- GNB1 (G protein subunit beta 1)
- B4GALT5 (beta-1,4-galactosyltransferase 5)
- HLA-C (major histocompatibility complex, class I, C)
- EXT1 (exostosin glycosyltransferase 1)
- JUN (Jun proto-oncogene, AP-1 transcription factor subunit)
- ANXA1 (annexin A1)
- TPM4 (tropomyosin 4)
- ACTG1 (actin gamma 1)
- TMSB10 (thymosin beta 10)
- PTMA (prothymosin alpha)
- SF3B2 (splicing factor 3b subunit 2)
- USP3 (ubiquitin specific peptidase 3)
- CUL4B (cullin 4B)
- B2M (beta-2-microglobulin)
- CAVIN1 (caveolae associated protein 1)
- HNRNPU (heterogeneous nuclear ribonucleoprotein U)
- SLC2A3 (solute carrier family 2 member 3)
- ADAM9 (ADAM metallopeptidase domain 9)
- GNAS (GNAS complex locus)
- YWHAZ (tyrosine 3-monooxygenase/tryptophan 5-monooxygenase activation protein zeta)
- P4HB (prolyl 4-hydroxylase subunit beta)
- MAP4 (microtubule associated protein 4)
- RAB1A (RAB1A, member RAS oncogene family)
- TMSB4X (thymosin beta 4 X-linked)
- CBFA2T2 (CBFA2/RUNX1 partner transcriptional co-repressor 2)
- HILPDA (hypoxia inducible lipid droplet associated)
- CXCL8 (C-X-C motif chemokine ligand 8)
- UFM1 (ubiquitin fold modifier 1)
- IER3 (immediate early response 3)
- RICTOR (RPTOR independent companion of MTOR complex 2)
- RAB2A (RAB2A, member RAS oncogene family)
- PLIN2 (perilipin 2)
- WDR45B (WD repeat domain 45B)
- MAP4K5 (mitogen-activated protein kinase kinase kinase kinase 5)
- TKT (transketolase)
- TAF1D (TATA-box binding protein associated factor, RNA polymerase I subunit D)
- PJA2 (praja ring finger ubiquitin ligase 2)
- SEPTIN7 (septin 7)
- TBL1XR1 (TBL1X/Y related 1)
- NAP1L4 (nucleosome assembly protein 1 like 4)
- FXR1 (FMR1 autosomal homolog 1)
- AHNAK (AHNAK nucleoprotein)
- DENND4C (DENN domain containing 4C)
- PTP4A2 (protein tyrosine phosphatase 4A2)
- RAD23B (RAD23 nucleotide excision repair protein B)
- HNRNPK (heterogeneous nuclear ribonucleoprotein K)
- PRKDC (protein kinase, DNA-activated, catalytic subunit)
- KDM3A (lysine demethylase 3A)
- PICALM (phosphatidylinositol binding clathrin assembly protein)
- LOX (lysyl oxidase)
- AGTPBP1 (ATP/GTP binding carboxypeptidase 1)
- RTN3 (reticulon 3)
- NPEPPS (aminopeptidase puromycin sensitive)
- CCBE1 (collagen and calcium binding EGF domains 1)
- ZMYM2 (zinc finger MYM-type containing 2)
- MYL12B (myosin light chain 12B)
